# CB-92-VC05_0.01uM

Organism: Homo sapiens
Source: Harmonizome dataset NIBR DRUG-seq U2OS MoA Box Gene Expression Profiles
Set type: drug perturbation
Association: gene-drug perturbation associations by differential expression of gene following drug perturbation
Measurement: gene expression by RNA-seq

Dose=0.01uM, Betp, covalent positive allosteric modulator of GLP1R targeting GLP1R (Novartis, 49868481)

Increased expression (2):
- RPL41 (ribosomal protein L41)
- VAPA (VAMP associated protein A)

Decreased expression (2):
QSOX2, TBC1D10B

Link: https://pubchem.ncbi.nlm.nih.gov/compound/49868481
